LJP006 HT29 24H-XMD-1150-10
Homo sapiens, Enrichr library LINCS L1000 Chem Pert

Set type: genes differentially expressed after treatment with a drug or compound
Resource: https://clue.io/

Up-regulated or higher (62):
VAT1 MME GLS DDX3Y IFI27 H2BC12 ITGBL1 UBA1 SGK1 TFF3 SQOR NAT1 RPS4Y1 EIF1AY MAGEA6 BASP1 HERC5 RUNX3 P4HA2 LRRC15 DSP PINK1 STXBP1 ISG15 MMP1
SLC25A13 ALDOC SFRP4 DUSP1 CADM1 PLPP1 CAPN1 CDKN2A CXCL2 EID1 CDKN1A EVL KIAA0753 HOOK2 TIAM1 H1-2 EPHA3 ENPP2 NR3C1 MFAP5 CYP1B1 COMP CCN1 CYFIP2 SQSTM1
GPNMB DUSP10 SPTSSA KDM5D NNMT H2BC5 AGTR1 INSIG1 TERF1 THBS4 MAGEA3 ASMTL

Down-regulated or lower (54):
- AK2 (adenylate kinase 2)
- AK4 (adenylate kinase 4)
- CA1 (carbonic anhydrase 1)
- CD34 (CD34 molecule)
- CDC42 (cell division cycle 42)
- CHEK2 (checkpoint kinase 2)
- CXCL11 (C-X-C motif chemokine ligand 11)
- CXCL14 (C-X-C motif chemokine ligand 14)
- CXCL9 (C-X-C motif chemokine ligand 9)
- DNAJA3 (DnaJ heat shock protein family (Hsp40) member A3)
- DPYD (dihydropyrimidine dehydrogenase)
- EIF5A (eukaryotic translation initiation factor 5A)
- FCGBP (Fc gamma binding protein)
- FCGR1BP (Fc gamma receptor Ib, pseudogene)
- FGFBP1 (fibroblast growth factor binding protein 1)
- FOSL1 (FOS like 1, AP-1 transcription factor subunit)
- GIMAP4 (GTPase, IMAP family member 4)
- GIMAP6 (GTPase, IMAP family member 6)
- GUCY1A1 (guanylate cyclase 1 soluble subunit alpha 1)
- GUCY1B1 (guanylate cyclase 1 soluble subunit beta 1)
- HAT1 (histone acetyltransferase 1)
- HLA-DQB1 (major histocompatibility complex, class II, DQ beta 1)
- HMGB2 (high mobility group box 2)
- HNRNPH1 (heterogeneous nuclear ribonucleoprotein H1)
- HOPX (HOP homeobox)
- IARS1 (isoleucyl-tRNA synthetase 1)
- IFRD1 (interferon related developmental regulator 1)
- IGFBP2 (insulin like growth factor binding protein 2)
- KLK10 (kallikrein related peptidase 10)
- MCM2 (minichromosome maintenance complex component 2)
- MMP7 (matrix metallopeptidase 7)
- MPZL2 (myelin protein zero like 2)
- MYC (MYC proto-oncogene, bHLH transcription factor)
- NIBAN1 (niban apoptosis regulator 1)
- NOLC1 (nucleolar and coiled-body phosphoprotein 1)
- PDE4B (phosphodiesterase 4B)
- PLTP (phospholipid transfer protein)
- POLE3 (DNA polymerase epsilon 3, accessory subunit)
- PRKACB (protein kinase cAMP-activated catalytic subunit beta)
- PRPF4 (pre-mRNA splicing tri-snRNP complex factor PRPF4)
- PTGS1 (prostaglandin-endoperoxide synthase 1)
- PYCR1 (pyrroline-5-carboxylate reductase 1)
- RNF138 (ring finger protein 138)
- RRM2 (ribonucleotide reductase regulatory subunit M2)
- S100A12 (S100 calcium binding protein A12)
- SLC35F2 (solute carrier family 35 member F2)
- SNCA (synuclein alpha)
- TAL1 (TAL bHLH transcription factor 1, erythroid differentiation factor)
- TMEM109 (transmembrane protein 109)
- TNFSF4 (TNF superfamily member 4)
- TRIB3 (tribbles pseudokinase 3)
- TRIM14 (tripartite motif containing 14)
- VPS72 (vacuolar protein sorting 72 homolog)
- XIST (X inactive specific transcript)
